CPC015 MCF7 6H-glycocholic acid-10.0
Homo sapiens, Enrichr library LINCS L1000 Chem Pert

Set type: genes differentially expressed after treatment with a drug or compound
Resource: https://clue.io/

Up-regulated or higher (6):
- ANKRD2 (ankyrin repeat domain 2)
- ATXN7L1 (ataxin 7 like 1)
- CCL18 (C-C motif chemokine ligand 18)
- CYP3A43 (cytochrome P450 family 3 subfamily A member 43)
- FAM13A (family with sequence similarity 13 member A)
- IFNA2 (interferon alpha 2)

Down-regulated or lower (20):
- FERMT2 (FERM domain containing kindlin 2)
- TADA3 (transcriptional adaptor 3)
- COPS7B (COP9 signalosome subunit 7B)
- KCND3 (potassium voltage-gated channel subfamily D member 3)
- HSPG2 (heparan sulfate proteoglycan 2)
- KRIT1 (KRIT1 ankyrin repeat containing)
- ITCH (itchy E3 ubiquitin protein ligase)
- HTR3A (5-hydroxytryptamine receptor 3A)
- RNF34 (ring finger protein 34)
- MPZL1 (myelin protein zero like 1)
- KAT8 (lysine acetyltransferase 8)
- COCH (cochlin)
- PPP6R1 (protein phosphatase 6 regulatory subunit 1)
- AASS (aminoadipate-semialdehyde synthase)
- IDUA (alpha-L-iduronidase)
- PLEKHH3 (pleckstrin homology, MyTH4 and FERM domain containing H3)
- HTR2C (5-hydroxytryptamine receptor 2C)
- IL17RC (interleukin 17 receptor C)
- INVS (inversin)
- LHCGR (luteinizing hormone/choriogonadotropin receptor)
